Mouse Inguinal fat 5 months vs 24 months GSE25325 aging:276
Mus musculus, Enrichr library Aging Perturbations from GEO

Study: GSE25325
Set type: genes differentially expressed between older and younger samples
Resource: http://www.ncbi.nlm.nih.gov/geo/

Up-regulated or higher (247):
Pkm Fhl1 Ndrg2 Park7 Ndufa13 Ak1 Awat2 Mylpf Ndufv1 Ppa1 Gpi1 Tpm3 Oat Ndufc1 Aco2 Vdac3 Tmem109 Tcap Timm17a Fxyd6 Tnnt1 Trim72 Acot13 Pde4dip Cox8b
Chchd10 Ttn Lmod3 Rn18s Retreg1 Macrod1 Myoz1 Rabgef1 Tmod4 Sgpp1 Cdv3 Krt10 Tpra1 Myl3 Uqcr11 Coq10a Pgm2 Gpc1 Coxfa4 Myadml2 Idi2 mt-Co2 Btbd1 Gyg1 Pfkm
Mylk2 Flnc Rps25 Tpi1 Mgst3 Pkia Ugp2 Cpe Ppp1r27 Cpt1b Ndufa11 Casq1 Aldh3a2 Cox6c Pgam2 Agl Ppp1r3c Ryr1 Ankrd2 Sdr39u1 Amotl1 Agps Actn2 Selenos Sgk1
Gstp2 Mettl21c Bin1 Bag3 Myom1 Ndufa8 Tpbgl Igfbp5 Psmb7 Ppif Hspb8 Fbp2 Xirp2 mt-Nd1 Abcb4 Myl1 H1f2 Map2k3 Csde1 Pdk4 Gapdh Cstb Suclg1 Ndufa6 Hspb6
Ldha Uqcrh Smtnl2 Synm Atp5mf Nfe2l1 Ppp3cb Cryab Mgst1 Atp1b1 Myh1 Ankrd23 Adss1 Eif1 Rpl3l mt-Nd4 Tnnt3 Ndufa5 Sar1b Atp5f1b Cmya5 Cox5b Uqcc2 Ndufa9 Acta1
Tmem38a Ddit4l Serpinb6a Krt14 Tnnc2 Ky Ube2b Myh4 Ipo13 Srl Ahnak mt-Atp6 Cyc1 Glrx Ndufv2 Uqcr10 Cox7a1 Fabp3 Mb Ckm Psapl1 Neurl1a Tnnc1 Actn3 Tmem182
Hhatl Rtn2 Ss18l2 Csrp3 Lpl Ccng1 Yipf7 2310033F14Rik 2310002L09Rik Rbfox1 Krt17 Pfn2 Uaca Cox6b1 Atp5mj Ndufb8 Eef1a2 Coq9 Ndufa12 Sqstm1 Mybpc2 Perm1 Ampd1 Pptc7 Chchd1
Myf6 Pygm Tpm2 Lgals7 Nrap Dmkn Asb8 Abra Uqcrc1 Ndufs6 Tcea3 Ndufs7 Mss51 Ndufs4 Pvalb Panx3 Mustn1 Atp5po Trim54 Got2 Tmem45b Alpk3 Myot Zcrb1 Vdac1
Clip4 Myom2 Eno3 Tmem97 Atp5pf Nupr1 Atp2a2 Phkg1 Ly6g6c Ckmt2 Pdss1 Hrc Mlf1 Klhl41 Jph1 Myo18b Crct1 Cox5a Mfn2 Cox6a2 Mrpl42 Myl2 Psme4 Gmpr Tnni2
Ndufs3 Mllt11 Sln Pdlim3 Krt79 Ndufa10 Mybpc1 Aldoa Uqcrc2 Asb2 mt-Nd4l Chac1 Atp5f1d Ndufa3 Pgp Mdh2 Des Scn4b Loricrin Atp2a1 Tmem147 Cyp2f2

Down-regulated or lower (353):
A130010C12Rik, Aacs, Aatk, Acaa1a, Acadm, Acly, Acsl1, Acss2, Actb, Adig, Adipoq, Adissp, Agpat2, Akr1a1, Aldh2, Amy2a5, Angptl4, Anxa2, Anxa3, Anxa5, Anxa6, Aoc3, Aplp2, Apmap, Apoe,
Aqp1, Arhgap45, Arhgdib, Arhgef3, Arl6ip1, Arpc1b, Arpc3, Arpc5, Atp1b3, Atp5f1c, Atp6v0e, B2m, Bcl6, Bgn, Blcap, Brk1, Bscl2, Btg1, C1qb, C2, C3, C4a, Ca3, Cav1, Cavin2,
Cavin3, Ccdc3, Ccdc80, Ccl19, Ccl21a, CCL21C, Ccl5, Cd151, Cd164, Cd1d1, Cd3d, Cd3g, Cd47, Cd52, Cd59a, Cd74, Cd79b, Cd81, Cd8b1, Cdo1, Cers2, Ces1d, Ces1f, Cfp, Chpt1,
Chst1, Cidea, Cidec, Ckb, Cldn5, Clec2d, Clic4, Col4a1, Col4a2, Col5a1, Comt, Coro1a, Cotl1, Cox6a1, Cpt2, Csk, Cst3, Scp2, Ctnna1, Ctsb, Cxcl13, Cyb5a, Cyb5b, Cyba, Cyp2e1,
Cytip, Degs1, Dgat2, Dgkd, Dok3, Dpt, Dram1, Ech1, Eef1a1, Egfl7, Egr1, Eif3f, Eif4ebp1, Eif4h, Elovl5, Emp1, Emp3, Eno1, Erp29, Esam, Etfb, Fah, Fcgrt, Fcmr, Ffar2,
Fth1, Ftl1, G0s2, Ggnbp2, Gimap6, Ginm1, Glb1l2, Gm10029, Gm12816, Gm2a, Gm6548, Gm6988, Gnb2, Gpx1, Grina, Grk2, Grn, Gstm2, Gstz1, H2-Aa, H2-Ab1, H2-D1, H2-DMa, H2-Eb1, H2-T23,
H2-T5, H2ac10, H2ac13, H2ac18, H2ac19, H2ac20, Hba-a1, Hbb-bs, Hbb-bt, Hint2, HIST1H2AP, Hmgn3, Hnrnpc, Hnrnpm, Hp, Hsd17b8, Hsd3b7, Hspg2, Idh1, Ifi27, Ifi27l2a, Ifitm2, Ifitm3, Igfbp4, Il11ra1,
Il4i1, Irf2, Iscu, Itm2b, Jpt1, Krtcap2, Lamtor4, Laptm5, Lasp1, Ldb1, Lep, Lgals1, Lgals3, Lgals3bp, LOC100041504, Lrg1, Lrp10, Ly6a, Ly6c1, Ly6e, Lypla2, Lyz1, Lyz2, Maged1, Map3k1,
Mapre1, Mcl1, Mfge8, Mknk2, Mmd, Mrap, mt-Cytb, Mt1, Psap, Mtch1, Myl6, Nme1, Nnmt, Nrp1, Orm1, Ormdl3, P4hb, Pabpn1, Pdia3, Pfdn5, Pi16, Pim3, Pip4k2a, Plekha2, Plin4, Pnpla2,
Pnpla3, Polr2l, Ppia, Ppm1m, Ppp1ca, Ppp1r18, Ppp2ca, Prelp, Prkacb, Prkar2b, Prkd2, Prnp, Prr13, Prxl2a, Psmb8, Psmb9, Psme1, Ptp4a1, Pttg1ip, Pwwp3a, Pygl, Ramp2, Rap1b, Rarres2, Rasl12,
Retnla, Rgcc, Rnaset2b, Rnpepl1, Rnu6, Rpl10a, Rpl12, Rpl18, Rpl18a, Rpl19, Rpl23, Rpl26, Rpl27, Rpl27a, Rpl3, Rpl32, Rpl34, Rpl35, Rpl36a, Rpl37, Rpl38, Rpl39, Rpl41, Rpl9, Rplp1,
Rplp2, Rpn2, Rps10, Rps11, Rps12, Rps13, Rps14, Rps15, Rps16, Rps19, Rps2, Rps21, Rps24, Rps26, Rps29, Rps3, Rps4x, Rps5, Rps6, Rps7, Rps8, Rps9, Rras, Rtl8a, S100a11,
Samd9l, Scd1, Sell, Serpina3n, Serpinf1, Serpinh1, Sfxn1, Sh3bgrl3, Shisa5, Sif1, Slc1a3, Slc24a3, Slc25a1, Mup1, Slc25a5, Slco2b1, Sncg, Snx2, Sod1, Sort1, Sparc, Srr, Stk17b, Sult1a1, Syvn1,
Taldo1, Tbca, Thrsp, Tmem120a, Tmem184b, Tmem205, Tmem43, Tmsb10, Tmsb4x, Trf, Trir, Tspo, Tuba1a, Tuba1b, Tubb5, Txnip, Uba7, Ubb, Ubb-ps, Uba52, Vim, Vps28, Ypel3, Ywhab, Zeb1os1,
Zfp36l1, Zyx
